Mouse retina 3 months vs 16 months GDS2654 aging:64
Mus musculus, Enrichr library Aging Perturbations from GEO

Study: GDS2654
Set type: genes differentially expressed between older and younger samples
Resource: http://www.ncbi.nlm.nih.gov/geo/

Up-regulated or higher (311):
Plk3 GM19330 Ppp2r5d Foxl1 Zwint Uqcrc2 Sprr2a1 Gm11847 Ywhaz 1110004F10Rik Anapc11 Mxi1 Laptm4a Syt1 Slpi Mrm3 Zfp125 Akr1a1 Cnn3 Acot7 Usf2 Stxbp1 Rtn4 Cox5b Prdx6
Pcid2 Sema4f Vsx2 Tuba1c Loricrin Ppp6r3 Yipf3 Itm2b Sct Elob Itm2c Ndfip1 U2af2 Slc25a4 Rpl41 Atp9a Pax4 Tm7sf2 Tulp1 Igsf8 Ptprs Tbl3 Atp6v0b Emp3 H2-D1
Rpl10 Pisd Iglv1 Gcgr Proc Tmem176b Ndufv1 Sprr2j-ps Ociad1 GM19558 Syne4 Vcp Rhot1 Stom Ywhag Svil Pfkm Usp48 Syk Abcf1 Guk1 Ndufb11 Col5a1 Rrp1 2510022D24Rik
Surf4 Ndrg4 Ahcyl1 App Tff1 Tax1bp1 Ranbp1 Eif4a2 Agrp Sgta Rnf26 Ctdsp2 Tro Psmd9 Hint1 S1pr2 Tuba3b Col1a2 Slc25a11 Gpr27 Gm6570 Mpp7 Ptprn Matr3 Ibsp
Sag Tuba8 Cirbp Ndufb3 Pebp1 Ddx3x Rtn1 Adarb1 Serpina6 Mcpt1 2410018L13Rik Tspan9 Asah1 Pax6 Cdc16 Mypop Hycc2 Inpp4a Calm2 Cog6 Rcn2 Dhrsx Amy1 Cxxc1 Ndufa8
Rufy3 Or2h1b C78893 Cplx2 Igf1 Gm7426 Csf1r-ps Actg1 Cdkn2c Sf1 Slc25a45 Rps27 Dip2b Cox6b2 Prss32 Abhd16a Gm9222 Hmox1 Polr2m Mycbp2 Gpi1 Samd10 Foxo4 Snrpb Rgs16
Cadps Pcdha12 Tspo Nptn Ndufb2 Pnkd Epb41l1 Ighv14-2 AU040320 Dbp Gpr12 Ppp3r1 Ywhaq Ptprr Sec14l2 Slc30a3 Rpl22l1 Tkt Slc27a1 Gstm3 Slc38a5 Nucleolin Wdr13 Arl6ip1 Pygm
Slc48a1 Elac2 Rps6 Tpi1 Rps10 Ckb Nudt4 Plekha7 Ltbp3 Rps27l Hpcal1 Rps24 Rpl3 Gm4983 Rpl18 Maged2 Prkaca Nppa Atp6v1c1 5031439G07Rik Gm2889 Hcn2 Arl6 Marchf7 Apoe
Hba-a1 Atp5mj Rad51ap1 Tspan7 Dnm1 Ubb Tmt1a Rnf220 Galr3 Actb Dkk3 Sec11c Phxr5 Rela Pfn2 Lep Ddx5 Gnao1 Pja1 Furin Hpca Zfp94 Thumpd1 Cox6c Lrp1
Acrbp BC026585 Comtd1 Slc61a1 Slc3a2 Cry1 Scd2 Htra2 Limk2 Lamp1 Spop Actg2 Polr1b Scn8a Unc93b1 Gm9292 Meg3 Cdh2 Serinc3 Gad1 Ndufb7 Rhoc GM20341 Tmem38b Cfap68
Chmp4b Mt2 Krtap13 Sprr2i Mtpn Sprr1b Gltp Clk1 Oaz1-ps Polm Itgb7 Tmem259 LOC674800 Sgpp1 Wnk2 Rbm3 Qdpr Krt35 Tspan13 Gnl1 Ldb1 Tmem191 Atp6v1e1 Tln1 Hprt1
Rnf208 Me1 Fosb Atp6v0c Lancl1 Mef2d Morf4l1 Ppl Per3 Tpm3 Ncam1 Rlbp1 BC017643 Cox8c Egln1 Ftl1-ps2 S1pr3 Stmn4 Gm10845 Rps17 Nudt3 Immt Pkp2 Sprr2g D2Ertd63e
Cct5 Btbd17 Mbnl1 Dync1i1 Gpr50 Ctnnbip1 Sprr2e Xpr1 Stx12 Col19a1 Rplp0

Down-regulated or lower (289):
Neurl4, Eef1a1, Macir, Gabarapl1, H3c2, Cacnb2, Atp5f1e, H2bc4, Hspa8, Gdi1, Pmm1, Flcn, Ybx3, Snrk, 1810009A15Rik, Aamp, Myl12a, Rps11, Puf60, Atp11a, Agpat3, Pomp, Atf4, Hdgf, Ypel3,
Timm13, Sec13, Vps37c, Ndufb5, Arf4, Gsk3a, Chd4, Max, Ldha, Plekhb2, Rrp1b, Reep6, Sf3a2, Rps23, Dcaf1, Ppa1, Add1, Dennd5a, Rpl10a, Mylk, Dynll2, Ap2m1, Eno2, Maf1, Rps7,
Adcy2, AW549877, Drd4, Smpd1, Hsp90b1, Zfp385a, Pgam1, Arl1, Opn1sw, Hspa5, Rps6ka2, Cdk2ap2, Crx, Tmem50b, Pea15a, Anapc4, Otud7b, Rnf181, Hsp90aa1, Dync1h1, Gpx4, Akirin2, Pcbp2, Ier3, Dalrd3,
Hnrnpl, Abca4, Snap25, Atp5po, Pde6g, Calb2, Rraga, Dynll1, Epb41, Hspa4l, Fyttd1, Gstp1, Hnrnpa2b1, Ufd1, Cpt1a, Rnf145, Cryaa, Srst, Gapdh, Eif3g, Rps3a1, Usp21, Stard10, Unc119, Rpl36,
Rpl6, Nrep, Vtn, Psmb6, Akr7a5, Arfrp1, Cdk2ap1, Maea, Hnrnph1, Nisch, Mtdh, Prkcsh, Sumo3, Rps3, Uqcr10, Hsp90ab1, Ndufs5, Uqcrq, Fasn, Kdelr1, Arf1, Hmgn1, Sf3a1, Map2, Sar1a,
Pcbp4, Isca1, Fkbp4, Kdm3b, Pnrc1, Ptpn21, Cpsf7, Ubl5, Alpl, Ddhd1, Cited2, Prnp, Epn1, Mcfd2, Ubp1, Hsph1, Gnaz, Slc25a25, Ndrg1, Eno1b, Tuba1b, Prdx2, Pde6a, Arl3, Calm1,
Sdhc, Cdr2, Prom1, H3c14, Pkm, Coa3, Tle4, Cst3, Zfand6, Rab7, Sptbn1, Jund, Csde1, Apba3, Bbln, Aldoa, Ncbp2as2, Acadm, Ctsf, Ube2v1, Atp1b2, Gas6, Rnf11, Cox7c, Sec23b,
Uqcrh, Rps27a, Stx3, Dctn1, H3f3b, Apbb1, Lpcat1, Insm1, Bcat1, Cyth2, Eef2, Hmgn2-ps1, Rpl13, Srrt, Atp6v0e2, Fam120a, Nbr1, Bak1, Ppp2r2b, Lsm14a, Rps27rt, Eef1a2, Rpl34, Gabrr2, Rnf167,
Tob1, Ap2a2, Rab28, Anp32a, Rpl19, Grina, Wdr6, Ei24, Hnrnph3, Wbp1, Ctsd, Ndufs2, Leng8, Guca1a, Ankrd33b, Hspa1a, Pabpc1, Atp6v1a, Rmdn3, U2af1, Agpat5, Npepps, Tpp1, Ubqln1, Napa,
Rpl28, Scarb1, Prepl, Mak, Hacd3, Hif1a, Tmem234, Tmed10, Mfge8, Gm10709, Timm44, Hsbp1, Mrpl34, Wbp2, Arl2bp, Pycr2, Ilkap, Mllt1, Sod1, Pnrc2, Ppp2r5a, Rps28, Nsf, Vbp1, Sgk1,
H3f3a, Atp5mk, Snx3, Rab5if, Cpe, Rpl8, Impdh1, Ndufb6, Rangap1, Rmnd5a, Vmp1, Acvr2b, Dusp11, Cct7, Pde6d, Hdac5, Tmsb10, Cherp, Laptm4b, Higd2a, Fhod3, Tmem223, Srsf6, Cntn1, Eif4a3,
Dstn, Nek7, Chchd10, Psmc6, Gm11353, Jagn1, Ackr1, Brox, Ssbp2, Gorasp2, Pitpnm1, Tcp11, Pcsk1n, Dlg4
